# Antimycin A-0.03 uM in DMSO-Rat-Primary rat hepatocytes-0.67d

Organism: Rattus norvegicus
Source: Enrichr library DrugMatrix
Set type: genes differentially expressed in rat or human cells and tissues after a compound
Resource: https://ntp.niehs.nih.gov/drugmatrix/

Up-regulated or higher (296):
Vtn, Serping1, Dnajc3, Slc38a2, P4hb, Gjb1, Pdlim5, Sf3b2, Sptbn1, Itm2c, Uso1, Bzw1, Kmt2b, Apoa1, Trim28, Pgam1, Acta2, Nomo1, Babam1, Abhd2, Anxa5, Atp6v1c1, Gspt1, Ninj1, Eif2s1,
Sqor, Slc38a4, Myh9, Fmo5, Acadl, Slc3a2, Tent2, Ankrd13c, Sf3b3, Egln1, Apoc1, Sae1, Atp6ap2, Thada, Cxcl1, Prps1, LOC100125365, Cdc50a, Smad5, Urod, Cr1l, Pgrmc1, Abcb11, Sorbs2, Rnf19a,
Ip6k1, Orm1, Fads3, Dynll2, Rnf10, Nedd4, C2, Cacul1, Amfr, Alcam, Lypla1, Mbl1, Tfg, F10, Ubl3, Cox5a, Glrx3, Ufsp2, Elp2, Snx5, Cdkn1a, Serpina3n, Id3, Anapc11, Txndc12,
Ap2m1, Jagn1, Ugt2b15, Lgals3, Eif4a1, Nqo1, Eif5, Diaph1, Wsb2, Cyp26b1, Tuba1b, Psme4, Cp, Smpd1, Pecr, Serpina3c, Tmed10, Crot, Alb, Arf4, Sypl1, Hnrnpa1, Nipsnap3a, Nsun2, Ppp3r1,
Ndel1, Pitpnb, Acp2, Eif4g2, Arpin, Lsr, Sms, Xpo1, Pum3, Ibsp, C4bpb, Cyp2c22, Col4a1, Ciao2b, Rpl10a, Tmed9, Clns1a, Mst1, Etfb, Cyp1a2, Lurap1l, Dstn, Apcs, Snw1, Prelid1,
Coa5, Cavin3, Ece1, Fam162a, Apoa5, Avpr1a, Cnn2, Gstp1, Anxa2, Rexo4, Casp7, Rps5, C1qbp, Gadd45a, Mapk6, Pah, Dusp3, Cdh1, Hnrnpk, Gda, Rnps1, Anp32a, Rbbp7, Ppp2ca, Cxcl9,
Slc39a4, Bsg, Slc25a20, Bpnt1, Gdi2, Gstm1, Ppfibp1, Psmc1, Cept1, Ube2b, UGT1A6, Hadhb, Akr1a1, Rad23b, Nsdhl, Phlda3, Phb2, Ivns1abp, Ldha, Spp2, Yipf1, Chmp5, Manba, Pnp, Mrpl52,
Hao2, G3bp2, Sparc, Cd1d1, Sod1, Rps8, C3, Zwint, Stradb, Uqcrh, Atp5mc2, Itgb1, Lcn2, Rps19, Cisd1, Cisd3, Sft2d2, Ybx1, Ppp2cb, Adh1c, Tcp1, Cnppd1, Cd14, Ccng1, Fcgrt,
Lypla2, Rps7-ps20, Ndfip1, Tmed7, Pls3, Rhoa, Eif4e2, Pigr, Clu, Alad, Ctsc, Plat, Cyb5a, Itih4, Skap2, Ube2g2, Vmp1, Ybx3, Tmem134, Med25, Rab11fip5, Rbpms2, Fam120a, Rps20, Plekhb2,
Minpp1, Sert1, Ugp2, Reep6, Ptgr1, Fabp4, Txnip, Mrpl16, Psmc2, Tpm4, Slc22a18, Apoa2, Manf, Kdm5b, Ahcy, Znrf1, Rpl29, Ctsl, Agt, Mrps35, Gpnmb, Uba2, Wdr12, Ube2z, Sdhd,
Fbxw5, Rack1, Rab11a, Usp3, Hsd17b6, Tagln2, Cldn3, Lsm14a, Nek7, Ccdc47, Serpina3m, Rpsa, Glod5, Cdv3l1, Osgin1, Nrbp1, Usp14, Osbpl9, Lamtor2, Slc2a2, Tusc3, Tars1, Tubb4b, Ppp2r1b, Ebpl,
Canx, Nploc4, Ergic1, Araf, Fetub, Wfdc2, Dus1l, Vegfa, Mgat4b, Mrps18b, Fat1, Zc3h15-ps3, Akr7a3, Cltc, Srxn1, Ephx1, Gclc, Rsl1d1, Notch2, Retsat, Fgb

Down-regulated or lower (304):
A2m, Acaa2, Acadm, Acta1, Adm, Adora3, Adss2, Aifm1, Aldh3a2, Ang, Ankfy1, Apoe, Apoo, Arl6, Arpc1a, Atp5f1a, Atp5mc1, Atp5mc3, Atp5pb, Atp6v0b, Atp6v1f, Babam2, Banf1, Bcap31, Bcas2,
Bnip3l, Bola1, Brd7, Btf3, Bud31, C18h18orf32, C1qa, C1qb, C1qc, C9, Ca3, Carhsp1, Casp4, Cav1, Ccl2, Ccl6, Ccn2, Ccni, Ccz1, Cd302, Cd74, Cdc42, Churc1, Cmc1, Cnn3,
Cnot8, Cnp, Cog2, Cops9, Copz1, Cox7a2l, Cpb2, Creg1, Creld2, Cstb, Ctbp1, Ctsf, Cyp2c6, Cyp2e1, Cyp3a18, Cyp3a23-3a1, Dars1, Dclre1a, Degs1, Dnpep, Dph3, Dram2, Dync1i2, Dynll1, Echdc2,
Eif2d, Emc2, Emc3, Epcam, Erlin1, Erp29, Ethe1, Fads1, Fkbp11, Fth1, Gadd45gip1, Gbe1, Glul, Gmppa, Gnb1, Gsta2, Gsta3, Guk1, Gusb, Gypc, Hacd2, Hadh, Havcr1, Hbs1l, Hcfc1r1,
Hexa, Hmg20b, Hmgn3, Hp, Hprt1, Hrg, Hspa5, Hspa8, Hspe1, Iah1, Iftap, Ilk, Itih3, Kank1, Kansl2, Kcna2, Khk, Klc1, Lamp1, Lamtor4, Laptm4b, Larp4b, LOC100910973, LOC685548, Lrrfip1,
Lsm5, Mal2, Marcksl1, Mat2b, Mecp2, Mgmt, Micos10, Mmp2, Mpc1, Mpnd, Mrfap1, Mrpl14, Mrpl17, Mrpl21, Mrpl41, Mrpl53, Mrps12, Mrps14, Mrps16, Mrps25, Mrps30, Mrps31, Mrps33, Mrps5, Mtmr11,
Naxe, Ndufa3, Ndufa5, Ndufaf8, Ndufb5, Ndufb7, Ndufb8, Nedd8, Cbfb, Nit1, Nlgn2, Nme1, Nme2, Nme3, Nop58, Npc2, Nr2f6, Nrep, Nudt21, Oxnad1, Pacc1, Pbld1, Pdcd6, Pdcd6ip, Pdia3,
Pdlim1, Pelo, Perp, Pfdn1, Pgap6, Plcg1, Pmvk, Pnrc1, Pold4, Polr2g, Popdc2, Ppa1, Ppie, Ppp3ca, Prdx1, Prdx2, Psat1, Psma2, Psma4, Psma5, Psmb10, Psmb2, Psmb3, Psmb9, Psmd13,
Psmd6, Psme2, Psme3, Ptcd3, Pten, Ptprj, Ptrh2, Pttg1ip, Rab5if, Raly, Ran, Rarres2, Rbis, Rbm8a, Rbp1, Rexo2, RGD1561181, RGD1564906, RGD1565157, Rheb, Rhoc, Rnase4, Rnaset2, Rnf130, Rnf5,
Rnf7, Rnls, Rpl10, Rpl12, Rpl21, Rpl23, Rpl32, Rpl39, Rpl6, Rps10, Rps11, Rps15, Rps17, Rps3a, Rps6, Rrp7a, RT1-Da, Samm50, Scp2, Sdf2l1, Sdhb, Selenof, Selenop, Selenow, Serp1,
Sft2d1, Sh3bgr, Slc16a3, Slc31a2, Slc35f5, Smim8, Snrnp27, Snrpel1, Snx2, Snx3, Sod2, Sox4, Spcs3, Src, Ssx2ip, Stmn1, Sub1, Swi5, Tacr1, Tagln, Tbca, Tceal9, Tdrd7, Tes, Tmem14c,
Tmem176a, Tmem205, Tmem223, Tmem256, Tprg1l, Tram1, Trap1, Tsc22d1, Tubb5, Tyrobp, Ube2l6, Ube2r2, Ubqln1, Upb1, Usp5, Vdac2, Vkorc1, Vps29, Vps36, Wbp2, Wdr1, Wdr83os, Xylb, Yipf5, Ypel3,
Ywhah, Zfand6, Zfp36l1, Zfx
